Organism: Mus musculus
Source: Enrichr library Gene Perturbations from GEO
Set type: genes differentially expressed after knockdown, knockout, mutation or overexpression of the named gene
Resource: http://www.ncbi.nlm.nih.gov/geo/

Up-regulated or higher (283):
Tnfrsf9 Retnlg Ccl2 H2ac18 Notum Gal Adh7 Hmgcs2 Ier3 Ppm1l Dll1 Medag Thbs2 Slpi Cdo1 Mmp12 Gdpd2 Hoxd9 Msln Ace Cebpb Rem2 Spink2 Osr2 Hpse
Il34 Cadps Vstm2a Il1r2 Clasrp Gp9 H4c3 Mapk13 Chst8 Rgs1 Sln Satb1 Pgm2l1 Pde10a Smim3 Osbp2 Fcer1a Il18rap Mmp3 Cavin1 Hdc Ppp1r15a Il6 Gldn Sema4g
Fos Ctsl Depp1 Brinp3 Col23a1 Gipc2 Slc23a2 Rab6b Scg3 Il6ra Kcna1 Prxl2a Gng8 Pdk4 Prl2c4 Chil3 Il1b Rtn2 Zfp235 Gypa Slc4a1 Wnt7b Gramd4 Eno2 Wfdc13
Cldn10 H4c6 Foxg1 Aox3 Scrg1 Clmp Eml5 Aldh3a1 Ugt1a6a Reg1 Artn Sox4 Pdrg1 Dpep1 Tgfbr3 Ctsj Rorb Aig1 Serpina3m Apcdd1 Slc10a6 Fgd6 Mmd2 Hspa1a 3300002I08Rik
Serpina3c H4c12 Rasgrf1 Ntm Rasl10a Gzmg Tafa4 Nbl1 Dock4 Tfap2c Manbal Pgf Cdkn1c Slc14a1 Ct55 Ccl4 Scx Ccn1 Sp5 Pex5l Dusp4 Tmem179 Liph Sucnr1 Rundc3a
H4c8 Guca1a A4galt Fstl4 Tcim Angptl7 Fst Btbd3 Ptgs1 Cdh13 Hycc1 Hbb-bt Wap Il10 Sema4f Cdh19 Smox Bnc1 Gpr176 Fgf7 Dusp1 Grem1 Prl2c3 H4c4 Hoxd4
Tenm4 Hba-a1 Csrp1 Tinag Mal Rnu6 Cited2 Alas2 Ramp3 Fosl1 Sybu Scara5 Tac1 Hoxd8 Fetub Twist2 Trem3 Lgi3 Eps8 Htra1 Tafa2 Nudt6 Gzme Cyb561 Npy
Ccl3 Agtr1a Fbxo2 Tmod1 Ypel5 Mmp10 Fbxo32 Wnt10a Gfod1 H4c11 Ntn4 Cmas Tmem108 Xist Rgs2 Vmp1 Marchf4 Nnmt Pvr Meis2 Il1rl1 Etv1 Cxcr3 Ptges Pthlh
Stk3 Lcn2 Mxi1 Ahsp Ntng1 Adm Rragd Corin Sspn Pde1b Rbp7 Snca Fam107a Cstdc4 Kansl1l Yipf4 Vat1l Crhbp Ppbp Itgav Slc16a11 Ptprn Popdc3 Fgfr1op2 Ephx2
Igf1r Fosb Bmal2 Ipmk B3galt6 Cxcl2 Csta2 Slit2 Atf3 Cldn11 Fgfr1 Acer2 Sgip1 H4c18 Itga7 Cxcl1 Pmaip1 Chrd Areg Nppb Fam110c Rhou Il11 Nfil3 Ccn5
Tnfsf11 Tpbg Tsc22d3 Gzmd Clu Cops8 Fpr2 Mgarp Socs3 Zdhhc14 Nupr1 Lratd1 Pde1a Gata6 Oplah Pla2g7 Usp53 Hsd11b1 Thbs1 Mtss2 Zfp36 Tgif1 Slc22a4 Atp13a4 Apoe
Clcf1 Tnn Pip5k1b Zdhhc17 Nxph1 Prl3d3 Gadd45a Treml1

Down-regulated or lower (317):
Acta2 Adam12 Adamts18 Aldh1a7 Alox8 Amn Anxa4 Arg1 Arhgef39 Asf1b Asphd2 Aspm Atp12a Rad54l Aurka BC055324 BC147527 Bcl2a1c Birc5 Brinp2 Brip1 Bub1b C1qtnf2 Cbr2 Ccdc80
Ccl11 Ccl17 Ccl5 Ccnb1 Ccne1 Ccne2 Ccnf Cd180 Cd3d Cd3e Cd3g Cd52 Cdc20 Cdc25c Cdca2 Cdca3 Cdca5 Cdca7 Cdca8 Cdt1 Cenpa Cenph Cenpi Cenpm Cenpn
Cenpp Cenps Cep55 Chaf1a Chaf1b Chtf18 Ciita Ckap2l Cldn1 Clec11a Clic6 Clspn Col15a1 Col26a1 Col28a1 Crtac1 Cryba4 Csn3 Ctsw Cx3cr1 Cxcl14 Cxcl9 Cyp2s1 Dck Dctpp1
Defb48 Depdc1b Dlgap5 Dlx1 Dpp4 Drp2 Ear12 Ear4 Ebf2 Egr2 Eif2s3y Ercc6l Erdr1x Erfe Esco2 Espl1 F2rl3 Fam111a Fam178b Fam20c Fancd2 Fanci Fbn2 Fcho1 Fcrl2
Fgd2 Fgf1 Fignl1 Folr2 Foxm1 Foxs1 Gdf10 Gdpd5 Gins3 Gpatch11 Gpc3 Gpr183 Gpr34 Gtse1 H1f10 H2-D1 H2-M2 H2-Oa H2-Q8 H2-T10 H2-T5 H2ac10 H2ac11 H2ac12 H2ac15
H2ac20 H2ac21 H2ac22 H2ac7 H2ax Hapln1 Haus8 Heyl Hirip3 HIST1H2AP Hjurp Ifi27l2a Igsf9 Iigp1b Il18r1 Il36rn Il4i1 Incenp Iqgap3 Irag1 Irf7 Isg15 Islr2 Kank4 Kbtbd6
Kcnab2 Kdm5d Kif11 Kif18b Kif22 Kif23 Kif2c Kif4 Kirrel3 Klk10 Klk6 Krt1 Krt17 Krt27 Krt34 Krt71 Krt73 Krt8 Krtdap Lmnb1 Lmnb2 Lox Lrrc15 Ltb Lum
Mad2l1 Mcm10 Mcm2 Mcm3 Mcm5 Mcm7 Melk Meox1 Meox2 Mis18bp1 Mlana Mns1 Mvd Mxd3 Mycl Mylk Nat8f1 Ncapd2 Ncaph Ncmap Ndc80 Ndn Nmral1 Nphp4 Ear2
Nsg2 Nup210 Oas2 Oasl2 Ooep Pbk Pbp2 Pclaf Pdgfrb Phf11a Phf11d Phf19 Phgdh Phtf2 Pidd1 Pif1 Pimreg Pkmyt1 Plac9 Plekha6 Plk1 Plk4 Plscr2 Plxdc1 Pnlip
Pold1 Pole Rpa2 Prc1 Prelp Prr9 Psmb9 Psmc3ip Ptpro Ptprv Ptx3 Rad51ap1 Rad54b Raet1b Ramp1 Rapgef6 Rasgrp3 Rasl11a Rasl12 Rbl1 Retnla Rgs14 Rhox5 Rnase1 Rnase2a
Rnase2b Rnase6 Ror2 Rprm Rptn Rrm1 Rrm2 Sass6 Scg2 Sct Sec14l2 Serinc2 Serpinb2 Serpinb3a Sfrp1 Sh2d2a Siglec1 Ska3 Slamf9 Slc15a2 Slc29a1 Slc2a6 Slfn1 Smim41 Smpdl3b
Sostdc1 Sox8 Sp7 Spc25 Spdl1 Sprr2d Srpx St8sia2 Stmn1 Stmn2 Stra6 Svep1 Tbx2 Tcf19 Tedc1 Teddm3 Ticam2 Tk1 Tnfrsf18 Tnfsf13b Tonsl Top2a Tpmt Tpx2 Trim62
Trpc3 Ttr Tuba3b Tube1 Ube2t Vxn Wdhd1 Wfdc1 Wfdc18 Wnt4 Xcl1 Ydjc Zbtb46 Zcwpw1 Zfp365 Zfp825 Zwilch

Set: Pdk1 knockout mouse GSE42187 sample 2009
Study: GSE42187
